Organism: Homo sapiens
Source: Harmonizome dataset Tahoe Therapeutics Tahoe 100M Perturbation Atlas
Set type: drug perturbation
Association: gene-drug perturbation associations by differential expression of gene following drug perturbation
Measurement: gene expression by RNA-seq

Increased expression (100):
VEGFA NDRG1 PTMA FAM13A RPS6 GPRC5A EEF1A1 PRELID2 EZR TXNIP DSPP HSP90AA1 P4HA1 NPSR1 KRT18 ITGA6 CCNY GBE1 ESYT2 CENPF RPS12 GOLGA4 TPM3 RPS2 RPL37A
CEMIP RPS8 TNFRSF10B FLNB UBA6 EREG ZNF292 BNIP3 PTPRR ERRFI1 SLK CDC42BPA MXI1 ITPRID2 ASPH DDIT4 TNS4 EHF SBF2 PABPC1 GOLGB1 HSD17B12 BNIP3L FHIP1A PCK1
TMF1 ANXA1 PPP2R2A RPL11 TMSB4X FNIP1 RALGPS2 HSPA8 RPS19 MGAT5 RPS3 PLAUR UGCG RNF217 UACA CD46 KAT6B YWHAZ TRIO SLC2A1 CALB1 EIF4B RPL35A HSP90AB1 DENND4C
RPL26 CDK19 FOSL1 BCLAF1 PRRC2C ARHGAP26 TEAD1 KLF3 OGA FOS KTN1 INSIG1 KDM6A NAMPT FNBP1L EPHA2 KIF5B MAML2 ETS2 KMT2E TBC1D5 MUC13 MMAB MKI67 RLF

Decreased expression (100):
HSPA5 GAPDH CD55 MYO1E TMSB10 SLC12A2 LOC112694756 UBC SLC7A11 FTL EXT1 GMDS AHNAK CANX MUC5AC CCND1 MUC6 ACTN4 VCL PKM RAB10 PIGR PDIA3 HSP90B1 LDHA
ABLIM1 RPS24 H1-0 HDLBP SOX9 EEF2 ARF1 POTEF ONECUT3 LMO7 S100A6 IARS1 PRG2 ATP1B1 ANKRD17 RPLP1 CD44 POF1B CTNND1 PDIA4 MUC17 FTH1 ACTG1 ARIH1 TJP1
GNB1 NCEH1 B4GALNT3 AGR2 VDAC1 EGR1 RPS27A MBNL1 LOC102724023 IER3 PHLDA1 SLC7A1 SMAD2 RBM25 P4HB DDX5 SLC20A2 ARL6IP1 CEACAM5 CALM1 PPP3CA NPR2 AGO2 RAB7A EIF4A1
EPS8 NFE2L2 RPL4 PNRC1 PTPRK MTAP MICAL2 TNFRSF21 ABR PTPRG PALLD PCBP2 POLR2A SLC25A36 FOXO1 NFAT5 ASCC3 MYH14 FNDC3A ARPC5 ARHGAP42 HMGB1 ATP2A2 RAD21 CCNI

Gene set: Daidzin_LS 180
Daidzin perturbation in LS 180 cell line (Tahoe Therapeutics)
